Silenced gene: C1orf43
Species: Homo sapiens
Database: CM4AI KOLF21J CRISPRi Gene Perturbation Atlas, Harmonizome

Up-regulated genes (266):
TCF23, HRCT1, CLEC4D, ZNF696, HES2, IRX3, NEMP2, PDE6A, KMT5B, TPBGL, JAZF1, ACOT1, SNAP25, KRT86, VWA3A, USH1G, SLC25A31, SMIM41, NPY2R, CTRC, PDE6G, CFHR3, KLRF2, PRAP1, LOC114841035,
IFITM10, MEIG1, SAA1, DBH, CLCNKB, PYGB, SMLR1, LOC124901449, IMPG2, HTR3E, DRD3, WNK3, GOLGA8H, ZNF711, ZNF142, RGS4, SLC1A1, PRR4, ADAM9, CFD, MORN5, NOP14, NME5, DDR1, TRPV3,
SLC25A41, ELAVL4, LMX1B, SACK1A, PKP1, LOC124906892, PCDHGA12, SLC5A9, LCP2, CNKSR1, PELI2, TERB1, HSPA2, SMIM22, METTL21C, C11orf91, CFHR5, SLC26A9, PIH1D2, TMIGD2, PNMA5, PLVAP, DOK3, ZC3H12D, MMP9,
DLX4, HHEX, MAG, GPR62, C2CD4B, ARMCX5-GPRASP2, DRD5, DPRX, FXYD3, CITED1, IL5RA, FGD2, TNFRSF11A, NPIPA6, DUS2, ITGBL1, SPINK4, CFAP206, HDC, LCN12, SCIMP, CD300E, MED13, CD80, PSPN,
MAPK11, RIMOC1, CDK5R2, ERFL, CYP2E1, CLUH, ALG10B, ENTREP1, ACP4, TNFSF8, BTC, CCDC13, RXRB, MYOM3, CFAP276, SMG6, PCDHGA9, PRF1, PABPC1L2A, FAM177B, FMO1, CAPN9, FAT1, ZNF700, RNF39,
PCNT, TCN1, PCDHGA1, DNAJB7, GSX2, LAMP3, OSBPL10, NPAP1, TRIM50, ZNF154, KLHL6, GOLGA8M, ESPNL, GNB1, PRM1, GDPD3, DLL4, MMP20, SH2D1B, CDK5RAP2, RPEL1, ADAM20, MEI1, STYXL2, TEX29,
USP12, OSBPL2, TMCC2, IZUMO1, SPDYE2B, HEATR9, TMEM121, TSPAN16, DEF8, CTXN2, ZGLP1, CPD, TMEM266, WNT16, GOLGA6C, TNIP2, MGP, CARD14, C3orf80, C4orf17, VTCN1, KLHDC7A, KMO, PRELP, FGF9,
BCO1, DNAAF3, MYOCOS, BRINP2, SMIM17, CLCNKA, ADGRG1, SPINK8, FGF23, PBOV1, SLC39A5, CACNG2, NMUR1, GP1BB, MAGIX, TPTE, PF4V1, ARL13B, C2CD3, ITPRID1, MROH5, RNF227, AMY2B, ERAS, ITIH4,
C22orf31, KCNA2, MOV10, HCRT, PRSS50, CMTM4, CLCA1, RASAL3, ZNF556, LRRC61, CCER2, CXCL1, DHRS9, ITIH2, SNIP1, NHLRC4, GIPC3, KLHDC1, TACSTD2, NBPF8, ACTL8, SEL1L2, CEP164, CNGA4, LPAR5,
MAP3K6, PDE7B, EGFL6, FAM86B2, SVIP, MOB3B, BTBD18, FOXN4, PAX6, RP1, GBP6, TRPM1, BTBD19, DAPL1, PDXDC1, DTNBP1, OXT, RHCG, CYP27B1, CPSF4L, ALLC, CLIC5, APOH, DQX1, FUNDC2,
TMC2, IL17REL, ERICH3, HLX, WNT8B, SLC6A3, PDZD4, PDLIM5, PAQR5, RNF186, C8B, GBX1, SAMM50, WDR27, BBOX1, TRAF3IP3
